Organism: Mus musculus
Source: Enrichr library RummaGEO DrugPerturbations 2025
Set type: genes differentially expressed after treatment with a drug or compound
Resource: https://rummageo.com/

Up-regulated or higher (84):
- Dbi (diazepam binding inhibitor)
- Thy1 (thymus cell antigen 1, theta)
- Dnaaf19 (dynein axonemal assembly factor 19)
- Cdc37 (cell division cycle 37)
- Nfu1 (NFU1 iron-sulfur cluster scaffold)
- Clic1 (chloride intracellular channel 1)
- Mlph (melanophilin)
- Brd7 (bromodomain containing 7)
- Lrmda (leucine rich melanocyte differentiation associated)
- Zcwpw1 (zinc finger, CW type with PWWP domain 1)
- Rad51d (RAD51 paralog D)
- Psmb7 (proteasome (prosome, macropain) subunit, beta type 7)
- Pop4 (processing of precursor 4, ribonuclease P/MRP family, (S. cerevisiae))
- Adprs (ADP-ribosylserine hydrolase)
- Dohh (deoxyhypusine hydroxylase/monooxygenase)
- Gpx1 (glutathione peroxidase 1)
- Cnpy4 (canopy FGF signaling regulator 4)
- Kctd4 (potassium channel tetramerisation domain containing 4)
- Mrpl16 (mitochondrial ribosomal protein L16)
- Pef1 (penta-EF hand domain containing 1)
- Kat2b (K(lysine) acetyltransferase 2B)
- Glrx (glutaredoxin)
- Tnfrsf14 (tumor necrosis factor receptor superfamily, member 14 (herpesvirus entry mediator))
- Hnrnpa1 (heterogeneous nuclear ribonucleoprotein A1)
- Cpe (carboxypeptidase E)
- BOLA2B
- Iscu (iron-sulfur cluster assembly enzyme)
- Actl6b (actin-like 6B)
- Mrpl43 (mitochondrial ribosomal protein L43)
- Wt1 (WT1 transcription factor)
- SI
- Tmem176a (transmembrane protein 176A)
- Mrpl20 (mitochondrial ribosomal protein L20)
- Zswim7 (zinc finger SWIM-type containing 7)
- Prelid1 (PRELI domain containing 1)
- Ctsa (cathepsin A)
- Fam32a (family with sequence similarity 32, member A)
- Rad9b (RAD9 checkpoint clamp component B)
- Eif2b2 (eukaryotic translation initiation factor 2B, subunit 2 beta)
- Il17f (interleukin 17F)
- Cnbd2 (cyclic nucleotide binding domain containing 2)
- G6pc3 (glucose 6 phosphatase, catalytic, 3)
- Cd63 (CD63 antigen)
- Sdf4 (stromal cell derived factor 4)
- Ift56 (intraflagellar transport 56)
- Tbcc (tubulin-specific chaperone C)
- Psmd7 (proteasome (prosome, macropain) 26S subunit, non-ATPase, 7)
- Shc2 (SHC (Src homology 2 domain containing) transforming protein 2)
- Haghl (hydroxyacylglutathione hydrolase-like)
- Slc48a1 (solute carrier family 48 (heme transporter), member 1)
- Alg10 (ALG10 alpha-1,2-glucosyltransferase)
- Dkkl1 (dickkopf-like 1)
- Ranbp1 (RAN binding protein 1)
- Pabpn1 (poly(A) binding protein, nuclear 1)
- Gipc1 (GIPC PDZ domain containing family, member 1)
- Calr (calreticulin)
- Chchd2 (coiled-coil-helix-coiled-coil-helix domain containing 2)
- Mtnr1b (melatonin receptor 1B)
- Errfi1 (ERBB receptor feedback inhibitor 1)
- Rab4a (RAB4A, member RAS oncogene family)
- Cep85 (centrosomal protein 85)
- Fkbp10 (FK506 binding protein 10)
- Camta1 (calmodulin binding transcription activator 1)
- Snca (synuclein, alpha)
- Sppl2b (signal peptide peptidase like 2B)
- Tmem254 (transmembrane protein 254)
- Cdnf (cerebral dopamine neurotrophic factor)
- Tdrd5 (tudor domain containing 5)
- App (amyloid beta precursor protein)
- Usf2 (upstream transcription factor 2)
- Gng5 (G protein subunit gamma 5)
- Tmem106c (transmembrane protein 106C)
- Tomm22 (translocase of outer mitochondrial membrane 22)
- Hipk2 (homeodomain interacting protein kinase 2)
- Erh (ERH mRNA splicing and mitosis factor)
- Snrpc (U1 small nuclear ribonucleoprotein C)
- Uchl1 (ubiquitin carboxy-terminal hydrolase L1)
- Pilra (paired immunoglobin-like type 2 receptor alpha)
- Gpx3 (glutathione peroxidase 3)
- Gnb1 (guanine nucleotide binding protein (G protein), beta 1)
- Pawr (pro-apoptotic WT1 regulator)
- Acadl (acyl-Coenzyme A dehydrogenase, long-chain)
- Eif1ad (eukaryotic translation initiation factor 1A domain containing)
- Ap2m1 (adaptor-related protein complex 2, mu 1 subunit)

Down-regulated or lower (66):
Abcc9 Abhd14b Agtrap Alg14 Ankrd10 Ankrd49 Anxa11 Bzw2 C1qtnf12 Camk1g Caskin2 Ccnt2 Ccny Cdk17 Clic4 Cryba1 Cyld Dbp Ebf4 fh Flvcr1 Foxd4 Frk Gcnt1 Gimap8
Hsd17b12 Hspa8 Ildr1 Itga8 Klf9 Lgals8 Mecom Miip Mon1b Nek7 Noc2l Nr1i3 Nudt19 Pcdha8 Pip5k1c Ppfibp1 Ppm1b Ppp2r2a Pten Ptprd Ptprn Pwwp3a Rbm14 Rdx Rnf216
Rpl29 Rtl6 Rtn4rl1 Sez6l Shoc2 Slc39a10 Smad5 Stat1 Stt3b Tmem130 Tmem184c Wdr82 Wipi1 Zfp488 Zhx1 Zscan22

Gene set: GSE116433 1 V 0 GLUCOSAMINE MOUSE
Study: GSE116433
